# Genes Down-Regulated In OPCs Of zQ175DN Vs WT PMID32681824

Organism: Homo sapiens
Source: Enrichr library HDSigDB Human 2021
Set type: gene signatures collected for Huntington's disease research
Resource: https://www.hdinhd.org/

Genes (68):
- NETO1 (neuropilin and tolloid like 1)
- RALYL (RALY RNA binding protein like)
- SGK1 (serum/glucocorticoid regulated kinase 1)
- NRCAM (neuronal cell adhesion molecule)
- NRXN1 (neurexin 1)
- PHIP (PHIP subunit of CUL4-Ring ligase complex)
- PCDH11X (protocadherin 11 X-linked)
- PHKA1 (phosphorylase kinase regulatory subunit alpha 1)
- PID1 (phosphotyrosine interaction domain containing 1)
- REV3L (REV3 like, DNA directed polymerase zeta catalytic subunit)
- NCAM2 (neural cell adhesion molecule 2)
- EPHA5 (EPH receptor A5)
- RERE (arginine-glutamic acid dipeptide repeats)
- SEMA3D (semaphorin 3D)
- FCHSD2 (FCH and double SH3 domains 2)
- APOE (apolipoprotein E)
- TANC1 (tetratricopeptide repeat, ankyrin repeat and coiled-coil containing 1)
- PTPRM (protein tyrosine phosphatase receptor type M)
- PCDH15 (protocadherin related 15)
- UBN2 (ubinuclein 2)
- DENND1A (DENN domain containing 1A)
- MYCBP2 (MYC binding protein 2)
- LUZP2 (leucine zipper protein 2)
- QKI (QKI, KH domain containing RNA binding)
- NXPH1 (neurexophilin 1)
- VCAN (versican)
- LRP1 (LDL receptor related protein 1)
- ARGLU1 (arginine and glutamate rich 1)
- PTPRZ1 (protein tyrosine phosphatase receptor type Z1)
- KIF5B (kinesin family member 5B)
- NNAT (neuronatin)
- POU2F1 (POU class 2 homeobox 1)
- MGAT5B (alpha-1,6-mannosylglycoprotein 6-beta-N-acetylglucosaminyltransferase B)
- RGS7BP (regulator of G protein signaling 7 binding protein)
- MMP16 (matrix metallopeptidase 16)
- PENK (proenkephalin)
- MERTK (MER proto-oncogene, tyrosine kinase)
- BCAN (brevican)
- NFIA (nuclear factor I A)
- ASAP1 (ArfGAP with SH3 domain, ankyrin repeat and PH domain 1)
- USP24 (ubiquitin specific peptidase 24)
- NTRK2 (neurotrophic receptor tyrosine kinase 2)
- BRINP3 (BMP/retinoic acid inducible neural specific 3)
- LRRC4C (leucine rich repeat containing 4C)
- UNC5C (unc-5 netrin receptor C)
- GRIK1 (glutamate ionotropic receptor kainate type subunit 1)
- ABHD2 (abhydrolase domain containing 2, acylglycerol lipase)
- PRKD1 (protein kinase D1)
- ZSWIM5 (zinc finger SWIM-type containing 5)
- KCNK10 (potassium two pore domain channel subfamily K member 10)
- ERBB4 (erb-b2 receptor tyrosine kinase 4)
- CSPG5 (chondroitin sulfate proteoglycan 5)
- CST3 (cystatin C)
- RAP1GDS1 (Rap1 GTPase-GDP dissociation stimulator 1)
- STAG1 (STAG1 cohesin complex component)
- ALCAM (activated leukocyte cell adhesion molecule)
- PLP1 (proteolipid protein 1)
- TTR (transthyretin)
- CKB (creatine kinase B)
- GRIK2 (glutamate ionotropic receptor kainate type subunit 2)
- AMPH (amphiphysin)
- GRIN3A (glutamate ionotropic receptor NMDA type subunit 3A)
- ZEB2 (zinc finger E-box binding homeobox 2)
- MDGA2 (MAM domain containing glycosylphosphatidylinositol anchor 2)
- RGS7 (regulator of G protein signaling 7)
- PCDH11Y (protocadherin 11 Y-linked)
- CDH20 (cadherin 20)
- HIP1 (huntingtin interacting protein 1)

Study: PMID:32681824
